CPC002 HA1E 24H-capsazepine-10.0
Homo sapiens, Enrichr library LINCS L1000 Chem Pert

Set type: genes differentially expressed after treatment with a drug or compound
Resource: https://clue.io/

Up-regulated or higher (61):
CD81, CDK19, TBC1D9, RNF34, CAT, CA4, CLASP2, SGF29, CASKIN2, FUT1, AQP7, HDAC6, ESR1, VAV3, NR0B2, FRS2, FBXO9, ABHD2, ELP4, INVS, MAPRE3, ATXN7L1, ADCYAP1, AZGP1, CCDC144A,
RUVBL1, CEP97, NTRK2, CACNA1I, ARHGEF6, GJB5, HOXB8, BCL7B, KDM4C, DDX27, CFH, HDC, EP300, CLN3, NOS3, GUF1, ALOX5AP, NUP214, ARHGEF15, ACTL7A, TANK, CDHR1, CTF1, DOCK6, PTK2B,
NR0B1, CDC42EP4, AGL, CD209, ANKRD12, CALY, SMC1A, ARG2, COL4A3, PLS1, CAPN1

Down-regulated or lower (69):
- CD55 (CD55 molecule (Cromer blood group))
- C11orf71 (chromosome 11 open reading frame 71)
- IL22RA1 (interleukin 22 receptor subunit alpha 1)
- IDH3B (isocitrate dehydrogenase (NAD(+)) 3 non-catalytic subunit beta)
- EIF1AX (eukaryotic translation initiation factor 1A X-linked)
- AKAP13 (A-kinase anchoring protein 13)
- ITPR1 (inositol 1,4,5-trisphosphate receptor type 1)
- KIAA0509
- LAMP5 (lysosome associated membrane protein 5)
- GMFB (glia maturation factor beta)
- LILRB3 (leukocyte immunoglobulin like receptor B3)
- ARHGAP33 (Rho GTPase activating protein 33)
- INTS9 (integrator complex subunit 9)
- RADX (RPA1 related single stranded DNA binding protein, X-linked)
- CPA2 (carboxypeptidase A2)
- AKT1 (AKT serine/threonine kinase 1)
- ASIC2 (acid sensing ion channel subunit 2)
- IFI44L (interferon induced protein 44 like)
- BCL7A (BAF chromatin remodeling complex subunit BCL7A)
- COPE (coat protein complex I subunit epsilon)
- NPY (neuropeptide Y)
- ST8SIA3 (ST8 alpha-N-acetyl-neuraminide alpha-2,8-sialyltransferase 3)
- CHML (CHM like Rab escort protein)
- ZNF821 (zinc finger protein 821)
- PIGF (phosphatidylinositol glycan anchor biosynthesis class F)
- FTSJ1 (FtsJ RNA 2'-O-methyltransferase 1)
- FNDC4 (fibronectin type III domain containing 4)
- BBS9 (Bardet-Biedl syndrome 9)
- POP4 (POP4 ribonuclease P/MRP subunit)
- CLEC7A (C-type lectin domain containing 7A)
- CNOT8 (CCR4-NOT transcription complex subunit 8)
- CNOT3 (CCR4-NOT transcription complex subunit 3)
- AHCYL2 (adenosylhomocysteinase like 2)
- CAPNS1 (calpain small subunit 1)
- ITIH4 (inter-alpha-trypsin inhibitor heavy chain 4)
- RGS2 (regulator of G protein signaling 2)
- EIF5A (eukaryotic translation initiation factor 5A)
- DHRS7 (dehydrogenase/reductase 7)
- CCDC91 (coiled-coil domain containing 91)
- NQO2 (N-ribosyldihydronicotinamide:quinone dehydrogenase 2)
- IL27RA (interleukin 27 receptor subunit alpha)
- PTPN21 (protein tyrosine phosphatase non-receptor type 21)
- NOTCH1 (notch receptor 1)
- BCL6 (BCL6 transcription repressor)
- ABCC8 (ATP binding cassette subfamily C member 8)
- ACTL8 (actin like 8)
- HBB (hemoglobin subunit beta)
- APOC4 (apolipoprotein C4)
- CDKN2D (cyclin dependent kinase inhibitor 2D)
- ASCL1 (achaete-scute family bHLH transcription factor 1)
- NR4A3 (nuclear receptor subfamily 4 group A member 3)
- IDH3G (isocitrate dehydrogenase (NAD(+)) 3 non-catalytic subunit gamma)
- COL4A3 (collagen type IV alpha 3 chain)
- PREPL (prolyl endopeptidase like)
- ARHGAP32 (Rho GTPase activating protein 32)
- ADGRL4 (adhesion G protein-coupled receptor L4)
- LGR4 (leucine rich repeat containing G protein-coupled receptor 4)
- EPAS1 (endothelial PAS domain protein 1)
- NUP133 (nucleoporin 133)
- XBP1 (X-box binding protein 1)
- DCAF7 (DDB1 and CUL4 associated factor 7)
- IFT81 (intraflagellar transport 81)
- STAMBP (STAM binding protein)
- HNRNPA3 (heterogeneous nuclear ribonucleoprotein A3)
- BCL2A1 (BCL2 related protein A1)
- CTDP1 (CTD phosphatase 1)
- EFCAB11 (EF-hand calcium binding domain 11)
- PPIL2 (peptidylprolyl isomerase like 2)
- CEP135 (centrosomal protein 135)
